# BRD-K18076490

Organism: Homo sapiens
Source: Harmonizome dataset LINCS L1000 CMAP Chemical Perturbation Consensus Signatures
Set type: small molecule perturbation
Association: gene-small molecule associations by differential expression of gene following small molecule perturbation
Measurement: gene expression by L1000 assay

Increased expression (38):
- HSD17B10 (hydroxysteroid 17-beta dehydrogenase 10)
- APBB2 (amyloid beta precursor protein binding family B member 2)
- HILPDA (hypoxia inducible lipid droplet associated)
- SLC2A1 (solute carrier family 2 member 1)
- CHST2 (carbohydrate sulfotransferase 2)
- MAGED2 (MAGE family member D2)
- MYBPC1 (myosin binding protein C1)
- FOXN3-AS2 (FOXN3 antisense RNA 2)
- ENOSF1 (enolase superfamily member 1)
- TSPYL5 (TSPY like 5)
- AKAP1 (A-kinase anchoring protein 1)
- PTRH2 (peptidyl-tRNA hydrolase 2)
- SEPTIN4 (septin 4)
- CHMP4A (charged multivesicular body protein 4A)
- CDH4 (cadherin 4)
- N4BP2L1 (NEDD4 binding protein 2 like 1)
- MYH2 (myosin heavy chain 2)
- PCP4 (Purkinje cell protein 4)
- PFDN2 (prefoldin subunit 2)
- GNAI1 (G protein subunit alpha i1)
- SLC35B1 (solute carrier family 35 member B1)
- ERICH1 (glutamate rich 1)
- PRDM1 (PR/SET domain 1)
- RNF4 (ring finger protein 4)
- PROM1 (prominin 1)
- FLT1 (fms related receptor tyrosine kinase 1)
- PCDHGA10 (protocadherin gamma subfamily A, 10)
- COPB2 (coat protein complex I subunit beta 2)
- RAPGEF5 (Rap guanine nucleotide exchange factor 5)
- TMC7 (transmembrane channel like 7)
- MYL11 (myosin light chain 11)
- CSRP3 (cysteine and glycine rich protein 3)
- NGRN (neugrin, neurite outgrowth associated)
- TFB1M (transcription factor B1, mitochondrial)
- SH3TC2 (SH3 domain and tetratricopeptide repeats 2)
- HCP5 (HLA complex P5)
- PRDM4 (PR/SET domain 4)
- SUPT4H1 (SPT4 homolog, DSIF elongation factor subunit)

Decreased expression (48):
RAB11FIP2, EMX2, THAP11, MAGEA10, MKNK1, TRAT1, RCAN3, UCN, CHD3, PTEN, CD2AP, SNX29P2, NCF4, RUNX3, VCX2, SRR, MAP4K4, WASF3, STAMBPL1, SGK1, PXMP2, STK16, GUCA2B, TPSAB1, TMEM156,
GK3, BTK, GULP1, THNSL1, EPHX1, SQSTM1, MNS1, IFT70A, ARHGEF26, SSTR2, HHLA2, DOCK10, BTNL2, PCDHGB4, ENO1, FBXL8, MAGEB1, PIGB, ADAM28, FRAT2, CCR7, TYW2, MAMLD1
